Organism: Homo sapiens
Source: Enrichr library LINCS L1000 Chem Pert Consensus Sigs
Set type: genes differentially expressed after treatment with a drug or compound
Resource: https://maayanlab.cloud/sigcom-lincs/#/Download

Up-regulated or higher (235):
ABAT ACOX2 ADGRG6 AGTR1 AKTIP ALCAM ALDH1A1 ALDH2 ALDH8A1 ANG APOD AREG ARF4 ARFGAP3 ARHGEF2 ARL1 ARMCX1 ARMCX3 ARPP19 ASL ASNS ASS1 ATG3 ATP9A AZGP1
BEX4 BLNK CA12 CAPG CBLB CBS CCL19 CCND2 CCPG1 CDC42EP1 CEACAM6 CEMIP CHAC1 CIAO2B CLDND1 COG5 COL14A1 COL16A1 COPA COPG1 CORO1A CREB3L1 CREB3L2 CTH CXCL12
CXCL2 CYP51A1 DAP DDIT4 DDX21 DEPTOR DIPK1A DKK1 DNAJB9 DNAJC12 DNAJC3 DOCK10 DRAM1 EIF1AY EIF2AK3 EIF4EBP1 ENTPD1 EPHA3 FAM114A1 FAXDC2 FEZ1 FGF13 FGG FKBP11 FKBP14
FOSL2 GALE GAS2 GASK1B GFPT1 GNAS GNE GOLGA3 GOLGB1 GOT1 GSTT1 GTPBP2 HAX1 HDAC6 HDDC2 HERPUD1 HMGCS1 HSD17B7 HSPA13 IBTK IFITM1 IFRD2 IKZF1 IL1A IL6
INHBA INHBE IRS1 ISCU ITGB4 ITK KDELR2 KDELR3 KDM5D KLF2 KLHDC2 LDOC1 LLGL2 LSM5 MAGED1 MAGED2 MAGEH1 MAGOH MAGT1 MAN2A1 MLPH MOCOS MORC4 MRPL3 MRPS35
MSMO1 MTHFD2 MUC5B MYO1D NAMPT NDEL1 NDRG2 NEBL NPIPB3 NT5DC2 NUCB2 NUPR1 OGDHL OGFOD1 OLFML3 PCK2 PCP4 PDE4DIP PEG3 PER1 PERP PHGDH PHLDA1 PHYH PIEZO2
PIP PIP4K2A PJA1 PJA2 PLPP2 POU2AF1 PPIB PPIE PRKACB PRSS8 PRUNE2 PSAT1 PTPRD PYCR1 QPRT RIOX2 RNF220 RRBP1 RRP12 S100A11 S100A14 S100P SAR1B SEC13 SEC23A
SEC23B SEC24A SEC24D SEL1L3 SERP1 SERPINA10 SHMT2 SIAH2 SLC12A2 SLC12A8 SLC17A9 SLC19A2 SLC1A4 SLC1A5 SLC2A10 SLC31A1 SLC39A14 SLC7A1 SLC7A11 SLC7A5 SORBS2 SPOCK2 SRP72 SRPRB STATH
STC2 SYTL2 TBC1D8B TBL1X TCEAL2 TCTA TFF1 THBS2 TIMM17A TMED7 TMEM176A TMEM176B TMEM208 TMEM267 TMEM39A TMEM63A TNFRSF10B TPM4 TRIB3 TRIP6 TRMT11 TSEN2 TVP23B UFL1 UGT2B15
UGT2B28 VEGFA VSNL1 WBP2 WIPI1 XBP1 XPOT ZBTB38 ZNF652 ZNF91

Down-regulated or lower (244):
SCPEP1, APLP2, CCN2, CKS2, HES1, CCND1, LAMA3, PDE2A, CLEC2B, MECOM, ANPEP, PLEKHJ1, PPBP, FCGR3B, GUSB, CXCL14, GNS, TSPAN12, CAV1, CGA, IGFBP2, SCGB1D2, RARRES1, FZD5, RPS6KA1,
SFTPC, NRGN, IL13RA2, ZMIZ1, CAV2, CEP68, SCUBE2, TNFSF10, SOD1, FADS3, LYPD1, HOXB7, PIGT, CD320, TSC22D1, MATN2, LTA4H, AQP1, FABP5, CYP4B1, EGLN3, ARPC1B, PTGER4, WWTR1, ENG,
CSRP2, VCL, CTSV, MMP7, CPM, FZD7, SCGB2A1, SLC2A5, LIMS1, PLEKHF2, TIMP2, RESF1, OLFM1, BAG3, RAMP1, IGF2BP3, NRIP3, TENT5A, CLP1, DHRS3, NUSAP1, FGF18, PTTG1IP, HSPA8, PRKAR2B,
LRCH4, LAPTM4B, CKAP2, CLC, GADD45B, LGMN, FZD6, KLK2, IER5, TKT, CDC25A, NDC80, KLF10, VTCN1, GRN, FLNA, KLHL21, BST2, LIMCH1, NOSIP, STK3, STXBP1, VPS28, SLC1A1, SPON1,
GPRC5A, CBR3, MICB, THBD, SOX4, DNAJB1, TBC1D8, FRZB, TSPAN7, PTGS1, RSRP1, CALM3, CCDC85B, MYH11, CDKN2C, FOLR1, CADM1, TPD52, TXNDC9, SNTB2, EFEMP1, TALDO1, PPL, KIF2C, PNMA1,
TACSTD2, HOXC6, PLS1, LMO2, TUBB3, MAFB, MARCKSL1, SLC26A2, PIR, LMO3, LBH, NDRG1, COLEC12, PSMD2, ASCL1, PPP1R1A, KIF20A, BUB1, GNAL, ID1, HSPA1A, DLX5, DERA, LYN, MTERF3,
GPI, MMP10, CCNG2, MPP1, CDKN2AIP, CCDC86, ODC1, RAI2, UCP2, EMP2, CASP2, GFOD1, CITED2, TSPAN3, ADM, S100A8, MIA, FASTKD5, PPP2R3C, GLIPR1, ZW10, COMMD8, ALDOA, NPC2, CLIC5,
S100A9, MSL1, TFRC, LPL, PAEP, FOXC1, INSM1, CRIP1, BAMBI, TMEM70, SPOCK1, TMSB15A, PCOLCE2, BTBD3, PLCB3, SDC2, HHEX, SCAND1, RBP1, ALOX5, BTG1, FAM53C, XK, CDK6, NPY,
TKTL1, BZW2, APBB2, HMGN3, TMEM164, KDM3A, SWAP70, CYBA, LIPT1, PBX3, ERG, PRR7, PUF60, PODXL, ADA, HBB, AKAP12, DLGAP5, PLTP, PROM1, IFI30, IDO1, TSFM, ASRGL1, SAP30,
PPIG, PTCH1, NCALD, MRTFB, GPAA1, TRIB2, TMEM97, CTSA, TUBB2A, CHN1, HSPA6, PLK1, KCTD12, GSDMD, ADD3, KRT17, DAPK1, TUBB4B, SAP130

Gene list: Hyperforin
